HO-013
Homo sapiens, Enrichr library LINCS L1000 Chem Pert Consensus Sigs

Set type: genes differentially expressed after treatment with a drug or compound
Resource: https://maayanlab.cloud/sigcom-lincs/#/Download

Up-regulated or higher (246):
ABCA8, ABCF2, ACSL1, ADH1B, ADIPOQ, AIM2, AK1, ALB, ALDH18A1, ALDOB, ANAPC1, ANGPT1, ANKRD27, ANXA3, APMAP, APOD, ATP6V0E2, AZGP1, BACH2, BID, BLNK, BTG3, CA2, CADM1, CALML5,
CAMK2N1, CAMP, CAND1, CANT1, CAPN2, CAV2, CCDC88A, CCL5, CCNB1, CCR7, CD14, CD164, CD36, CD69, CD70, CD83, CDC123, CDC20, CDC25A, CDK6, CDK9, CHD4, CHST2, CIAO1, CILP,
CLDN8, CLEC2B, CLIC3, COL10A1, COL11A1, COL15A1, COL3A1, COL4A5, COL5A2, COLEC12, CPA3, CRYBG1, CST7, CSTA, CTSG, CTSH, CUL1, CXCL10, DCN, DDX21, DHDDS, DHRS2, DMD, DNAJA3, DNAJB2,
DOCK10, DRAM1, DSG2, DTX4, DUOX2, DYNLT1, EFR3A, EGR2, EHBP1, EHD4, EIF4G1, ELP1, ENC1, EPB41L4B, F13A1, FABP4, FAM3C, FAP, FBN1, FCER1A, FDX1, FEZ1, FLNB, FUCA1, GALNT3,
GAS1, GASK1B, GBP1, GSTM3, GTF2A2, GTF2I, GZMB, HACD3, HBB, HBD, HMGCS2, HSD17B2, IDH3A, IGSF3, IL32, ILF2, IMP3, IQGAP2, ITGB1BP1, ITK, KANK1, KLF9, KRT14, KRT16, KRT7,
LAMA4, LAMB1, LASP1, LCMT2, LEF1, LIMA1, LMNB1, LRRC41, LRRN3, LUM, LYST, LYZ, MAGEA12, MAGEA3, MAGEA6, MAOA, MAP7, MARCKSL1, MBD2, MCM10, MCUB, MEIS2, MKI67, MKNK1, MNDA,
MRPS12, MYOF, MYRF, NDUFC1, NFKBIB, NID2, NOP10, NR4A2, PAX6, PBX3, PDXK, PEG10, PERP, PFDN2, PIK3C2B, PIK3R1, PIP, PLK2, PMP22, PMPCA, PON3, POSTN, PPP4R3A, PRC1, PRCC,
PRG2, PRKAR2B, PRKD3, PRMT2, PSMD5, PTBP3, PTGER3, PTGER4, QKI, RAB14, RAB1A, RABEP1, RAD23B, RAP1GDS1, RGS13, RGS2, RHOBTB3, RNF128, RNPEP, RXRA, S100A8, S100A9, SAE1, SCARB2, SCGB2A2,
SEC16A, SEMA3C, SERHL2, SERPINB5, SH3YL1, SHTN1, SIK1, SLBP, SLC12A8, SLC16A1, SLC20A1, SLC2A10, SLC35D1, SLC5A6, SLC7A6, SMARCA5, SRM, SRPX, SRSF1, SRSF10, SUPV3L1, SYCP2, TACC3, TAGLN, TASOR2,
TCF4, TCN1, TDO2, TEX10, TLE4, TMEM123, TMPO, TNIK, TPD52L1, TPSAB1, TPSB2, TRIM14, TYMP, UBA5, UBE2A, UBE2Z, UBE3C, UGT2B15, UGT2B28, VPS13D, VSNL1

Down-regulated or lower (242):
PAEP SKAP2 AAMDC RELB PTN RETREG1 TSC22D3 NR0B1 MFGE8 ERG MSN CEACAM7 ASCL1 SFTPA2 FAM131A PAN2 SORBS3 BNIP3L GMPR ORAI3 DLK1 MT1H IFITM1 MPPED2 RCN1
ARHGAP26 MXI1 XBP1 ACP5 L1TD1 PGF ID4 PSMD2 COMP RNF5 CHAC1 EPS8 EYA2 FAXDC2 CYFIP2 INSR CAVIN3 TNS1 FADS2 RNF167 PLN HP LAPTM4B HSD17B11 FOLR1
PDLIM1 FXYD2 ATP6V1D SCGB1A1 SCD WDTC1 LXN MICAL2 MT1X TNFAIP6 PDZD8 PLA1A DDIT3 SPINK5 LDOC1 RRAGD PTBP2 TP53 GADD45B ZDHHC4 BANK1 CRTAC1 DDIT4 CEACAM5 MTHFD2
CRNN DMTN TGM2 MT1F BCAM MT1M ELOVL5 LTA4H SLCO4C1 HSD17B12 TRAF5 CETN2 CSGALNACT1 ALDH6A1 UQCRB CFB LPAR1 PENK LY96 SLC44A4 CXCL5 DEFB1 ADAMTS1 PRELP UBB
ABCG2 FADS1 NPY1R TSPAN7 BCL3 ESR1 CXCL8 TNIP1 GULP1 BAG2 IGF1R LY86 MLF1 SMOX ZSCAN18 NSG1 MUC5B SLC30A1 RGS5 E2F2 CLDN10 UBXN7 VPS35 AQP1 GEM
BHLHE41 SOX17 CLGN ICAM2 TPP1 TFF3 HSPB8 PMEPA1 SLC7A5 KDM3A EMX2 STC2 KLK12 PSPH EIF1AY STC1 YPEL5 SFTPB SLC17A3 IFI27 ARG2 GPR143 ARHGEF2 PELI2 CDK5RAP3
GDF15 TFPI2 TCEAL9 HERPUD1 ZBTB16 TBX3 SCNN1A TNNT1 CTH RAPGEF2 MSX1 EIF3L SMIM7 LAMA5 BEX3 IGFBP4 LEFTY1 MT1G KIF5C FXR1 DOK5 MT1HL1 STX1A BMP6 ADIRF
DEPP1 CEACAM6 ELF3 EDNRB SMTN HMGCS1 LARP6 MSMO1 CALCA RDH11 IMPDH2 ARMCX2 NEU1 POLD4 GAS6 SPAG16 PHGDH RABGGTB TUBB2B LPP EIF3E TFPI TMSB15A MT1E PCSK1
CLIC4 KLK11 UPP1 TALDO1 GPX3 THBD EPOR VWF DNAJC12 CP RIOK3 CLDN3 HMOX1 FGFR1 ZNF586 TSPYL5 ATF4 ID1 IMPA2 NPTX2 RHCG IFIT1 HES1 IRF7 TMEM140
AOC1 FRZB ABCC4 PCOLCE2 AMACR TBXAS1 MAST4 PDZK1IP1 CRIP1 WFDC2 TBL1X WDR45 ZBTB18 IFT27 FOXC1 UCHL1 MS4A1
